Organism: Homo sapiens
Source: CM4AI KOLF21J CRISPRi Gene Perturbation Atlas, Harmonizome

Up-regulated genes (274):
ABCA4, ABCG4, ACKR2, ACSL5, ADORA2A, AIPL1, ANAPC2, ANKRD30B, ANKRD34A, ANKRD55, AOC1, APOBEC1, APOD, APOL3, ARHGAP20, ARHGEF15, ARL6, ASB12, ASB15, ATOH7, ATOH8, AZGP1, B4GALNT2, BAHCC1, BATF,
BGN, BRINP2, C10orf90, C1orf105, C1QTNF9, C3orf80, CACNG3, CALR3, CARD16, CCDC9B, CCNI, CD180, CD33, CD5, CD6, CD84, CD96, CDC26, CHRD, CHRNA10, CIB4, CIMAP1D, CIMAP2, CIMIP2B, CIMIP2C,
CLCA1, CLCF1, CLDN14, CLEC17A, CLEC4D, CLU, CMTM5, CNOT8, COG3, CPHXL, CRB1, CTXN2, CTXND1, CXXC5, CYP26A1, DBF4B, DCST1, DCT, DDC, DDIAS, DGAT2L6, DGKG, DHX32, DIP2B, DMRTA2,
DNAH12, DRC5, DTX3L, E2F5, ECHDC1, EEF1A1, EEF1D, EGFLAM, EGR3, ELFN2, ELK3, EPN1, ESD, EXT1, FAM117B, FAM167B, FAM240A, FAM25A, FBXW10, FBXW5, FCMR, FGF9, FMO3, FNDC3B, FZD1,
GASK1B, GATA4, GDF6, GGT5, GH1, GLT6D1, GPAT2, GPR50, GPR75, GTF2B, H1-3, H2AZ1, H3C3, HCST, HIGD1C, HLA-DOB, HLX, HPR, HTD2, IGFALS, IKZF3, IL13RA2, IL17REL, IL18, IL1R1,
IMPG1, INHBC, IQCJ, IZUMO3, IZUMO4, KCNH3, KCNJ15, KCNJ5, KIAA0930, KITLG, KREMEN1, KRT3, KRTAP13-4, KRTAP5-7, LAD1, LCN9, LOXL4, LRRC25, LRRD1, LSS, MAD1L1, MAEL, MAGED4, MAPK8, MARCKS,
MEI1, MGST2, MIA, MIMS2, MORC1, MPHOSPH6, MPPE1, MRPS2, MTTP, MYF5, MYH15, NCBP2, NDRG1, NEUROD2, NFAM1, NFIL3, NIBAN1, NIPAL4, NME5, NOP10, NOTCH2NLA, NPIPA8, NPIPB8, NR4A3, NR5A1,
NRSN1, NSUN5, OARD1, OAS3, OCIAD1, OR52N2, OR5A1, OR5H2, PCDH8, PCDHGA4, PDC, PDE7B, PECAM1, PFDN4, PGLYRP2, PHOSPHO1, PIGP, PIK3C2G, PIP, PITX3, PLCD3, PMEL, PNKP, PPEF2, PPP2R2B,
PRDM13, PRICKLE4, PRR29, PRSS53, PSG9, PTGFR, PXT1, RAG2, RASA4, RBM19, RBM46, RBP2, RPL18, RPL26, RPLP1, RPS14, RRBP1, RTF2, S100G, SAFB, SCN10A, SELP, SERF1A, SGPP2, SLC25A11,
SLC26A1, SLC35E3, SLC49A3, SLC5A7, SLC5A8, SMLR1, SMYD1, SNTB2, SPRR1B, SPRY3, SRRT, ST18, STXBP1, SUN3, SUN5, SYT5, TAL2, TAS2R19, TBPL2, TBX15, TCEA3, TCP11X1, TEKT2, TEKT5, TEX13D,
TFAP4, TGM2, THOC6, THTPA, TMEM147, TMEM88, TNFSF9, TP53I11, TRMT112, TRPC3, TRPC7, TSHZ1, TSNAXIP1, TTC36, TXNDC8, ULBP1, VTCN1, WDR3, XAF1, ZNF33A, ZNF441, ZNF541, ZNF736, ZNG1E

Silenced gene: MPDZ
